CPC010 VCAP 24H-BRD-K86652643-10.0
Homo sapiens, Enrichr library LINCS L1000 Chem Pert

Set type: genes differentially expressed after treatment with a drug or compound
Resource: https://clue.io/

Up-regulated or higher (17):
ITCH RENBP FRZB HNRNPH3 SMC3 CEP57 EXT1 CD47 ATP2B1 HTT CDK10 CLEC16A SMAD3 ASIC2 GLUL DDX42 ECEL1

Down-regulated or lower (14):
SNTB2 PGRMC1 CDC42 SEC61A2 DHRS2 CABIN1 ETHE1 NOP14-AS1 PSMB10 CACYBP ACO2 GDI2 LHCGR ZNF862
